# Ctla4 KO mouse GSE37563 sample 2400

Organism: Mus musculus
Source: Enrichr library Gene Perturbations from GEO
Set type: genes differentially expressed after knockdown, knockout, mutation or overexpression of the named gene
Resource: http://www.ncbi.nlm.nih.gov/geo/

Up-regulated or higher (289):
Cnn2, Klf2, Lig1, Rpl36, Psmd6, Pgk1, Grn, Atp5f1a, Pkm, Srgn, Rrs1, Icam2, Rps16-ps2, Tubb5, Eif3i, Rpl14, Vasp, Psmd14, Map4k1, Cox5b, Cdkn2d, Rpa1, Mcm4, Nhp2, Cdc20,
Hnrnpm, Atp5pd, Eif3b, Calm1, Tma7, Wdr3, Akirin1, Rps23, Prmt1, Idi1, Tpi1, Gpx1, Nsun2, Gm4076, Ptma, Mki67, Ndufs2, Ezh2, Odc1, Dek, Uqcrc1, Anxa2, Ywhae, Ndufb7, Selenop,
Crip1, Kpna2, Atp5po, Ap3s1, Ywhah, Tesc, Mdh2, Aldoa, Uqcrb, Cfl1, Eif5a, Erh, Psmc4, Pou2af1, Bccip, Gpr183, Ttc13, Ect2, Gm6756, Rnf125, LOC100503055, Mirt1, Tomm6, Cox5a, Thy1,
Hprt1, Snx2, Atp5me, Ube2e1, Lsp1, Pclaf, Psma5, Vcp, Cks1b, Ltb, Cks2, Ddx39a, Prr13, BC094435, Oxsr1, Ywhaq, Hspa8, Nme2, Lamp1, S100a4, Il21, Eif3d, Gars1, Gm16374, Slfnlnc,
Serpinb6b, Ptrh1, C1qbp, Ybx3, Kif22, Cdca8, Rbm3, Arpc3, Ccna2, Arpc1b, Gng10, Timm23, Tcra, Cd27, Gpi1, Cox6b1, Mad2l1, S100a6, Rrm2, Msh6, Rpl36al, Rpl36a, Cct5, Nr4a1, Nfkbid, Akna,
Hmgn2-ps1, Pcbp1, Pfn1, Tuba1a, A130040M12Rik, Eif3k, Slc25a4, Manf, Sh2d1a, Rpl11, Ccnb2, Stmn1, Cnih1, Rps15, Hsp90b1, Stat4, Lgals3, Npm1, Cct2, Txn1, Eef2, Phb2, Pdcd1, Anp32b, Casp1,
Abracl, Lamtor3, LOC630855, Cyc1, LOC381765, Hspd1, Myo1f, Ran, Hsp90ab1, Tcp1, Cycs, Tkt, Tox2, Rps6-ps2, Tor2a, Gm10269, Capn2, Gm16409, Uqcrc2, Myo1g, Pttg1, Batf, Vdac2, Canx, Lbr,
Sec61b, Gnai2, H2ax, Tpm4, Ctse, Hmgcs1, Dtx1, Arhgdia, Itgb7, Irf8, Prdx1, Flna, Eno1b, Lcp1, Hsp90aa1, Asf1b, Taf10, Samm50, Cdk6, Timm13, Mcm7, Rab5if, Arhgap11a, Tspo, Cxcr3,
Rps17, Cox6c, Rps10, Tmed9, Rpl27, Cs, Taldo1, Gmnn, Psma6, Psmb5, Hint1, Tcf7, Sar1b, Cxcr5, S1pr4, Nfkbia, Rpl22l1, Rars1, Phgdh, U2af2, Lat, Fbl, S100a11, Hsph1, Cct6a,
Acot7, Ndufv1, Ap1s3, Naca, Twf2, Alad, Psmc2, Pygb, Rps27l, Dstn, Gm6788, Gcsh, Pnp, Rpl10a, GM3601, Prelid1, Tuba1b, Ahcy, Vim, Lgals1, Cox6a1, Mapre2, Maf, Cox7a2, Hmgn1,
Hmgb2, Scpep1, Rps26, Cox4i1, Cct7, GM19558, Septin9, Gstp1, Pgam1, Pcna, Sec13, Gapdh, Slc25a5, Psmb4, Cox17, Rpl4, Ube2c, Smap2, Taf9-ps, Rpl39, H2az1, Srrt, Ldha, Atp5f1b, Srm,
AU020206, Anapc5, Baz1a, Cdc25b, Arhgdib, Icam1, Stx11, Myl6, Atp6v0c, Atp5f1d, Dck, Sdhb, Atp6v1f

Down-regulated or lower (310):
Peli1, Tnfaip8l2, Fam3c, Il7r, Nt5dc1, 3930401B19Rik, Sec11c, Nrip1, Erdr1x, Adamts6, Stk17b, Stx16, Nek9, Ubp1, 2310058N22Rik, Hnrnpdl, Kmt2c, Hp1bp3, Mxd4, Chaserr, Cd3d, Zfp36l1, Use1, Samhd1, Ythdc1,
Cst7, Il27ra, Inpp5b, Cd96, Fnta, Cblb, Smad4, Rps9, Rgs10, Sesn3, Dock10, Hbp1, A630081D01Rik, D2hgdh, Dyrk2, BB163080, Nrp1, Gm5805, Srsf4, Btla, Man1a, Ccng2, Gramd1a, Lclat1, Xlr4c,
Rps6-ps4, Dapl1, Foxp1, Ifi204, AW046287, Tcp11l2, Sesn1, Tnrc6a, Cd84, AU015680, Sumo1, Mob1a, Igtp, Ebag9, Hnrnpk, St8sia6, Pip4k2a, Filip1l, Bach2, Acot9, Gimap4, Adcy7, Mcl1, Cox7a2l, H2-T23,
A430108E01RIK, Lpar6, Nae1, Foxn3, Npc2, Nlk, Gm4354, Nxpe3, St8sia4, Dock11, Zc3hav1, Wnk1, 1110059G10Rik, Ephx1, Casd1, Gltp, A630023P12Rik, Rpsa, Hectd2, Trim56, Ago1, Hivep3, Clk1, D230044B12Rik, 9530029O12Rik,
Cd3g, 2310035P21Rik, Wdr26, Bnip3l, Nrn1, Ogt, Ctss, Rpl31-ps12, AW549877, Mfsd6, Heca, Rnf111, Rnf149, Ctla4, Brk1, Fam168b, 2310050P20Rik, Rfx5, Faap20, Ifi209, Bcl11b, Id3, A130071D04Rik, Cdk17, E330018D03RIK,
Rps28, Id2, Gpr174, Ccr7, Lck, Rassf5, Lasp1, Entrep3, Nisch, Egr2, A130064L14RIK, Rnf145, Sacm1l, Tab2, Nek7, Ifi47, Gvin1, Tlr1, Luc7l2, Mettl9, Samd9l, Gbp8, Stk10, Smc4, Trim59,
Cd28, Chdh, Ccnd2, Suclg1, Gpr18, Lancl1, Pisd-ps1, Kdm3a, Tagap1, Gimap6, H2-K1, Slc35b3, E430024C06RIK, Zc3h11a, Pbrm1, Rpl34, Srsf5, LOC552902, Jak1, Mppe1, H2-Q7, Itm2a, Rp9, Matr3, Mdfic,
D11Ertd80e, Msn, Ppp1r13b, B2m, Mycbp2, Itm2c, Shisa5, Ms4a6b, Gm12191, Ipcef1, Eif4a2, Ifi27l2a, Ift80, Plgrkt, Dgkz, Trim34a, 5830456J23Rik, Tgtp1, Gm8369, Csnk1a1, Ptpn11, Retreg1, Chd3, Pisd-ps3, Npepl1,
Tprg1l, Crbn, Bcl2l11, Pgrmc1, Notch1, Mbnl1, LOC100503297, Mndal, Btg1, Snrk, Gbp10, Fxyd5, Ptpn6, Nup153, Ifi203, Clptm1l, Zfp217, Srrm2, Jarid2, Trim30a, 9030425P06Rik, Pank4, Fhip2b, Irf1, Cd200,
Kat2b, Zcchc7, Ly6a, Usp38, Adh1, Itgb2, Rnf19a, Cept1, H3f5, Ccnl1, Slamf6, Ddx5, Tbc1d4, Ptger4, Dgka, AI451458, Tmem71, Cnot6, Wdr6, Slfn8, Birc2, Rasa1, Gm20559, Ccni, Dcaf11,
Ddb2, Fyb1, Smpdl3a, Smim48, Spata13, Ccm2, Supt4b, Sla, Ifih1, 9130004J05Rik, Gpr68, Rpl18a, AI661384, Hnrnpa2b1, Actg1, Il2rg, Gimap8, Fam13b, Ms4a4b, Paip2, Cd6, Tnip1, Stat1, Csk, A130001G05Rik,
Cd5, Gbp2, Ms4a4c, Slc25a3, Nfkb1, Lrig1, Zfp946, H2-T22, Ctdsp2, Ints6l, Rplp1, Cpne1, Rnpep, Izumo1r, Cd52, Trav12n-2, Clint1, Cytip, A630038E17Rik, Ypel3, Sf3b1, Rpl35a, Rapgef6, Prkch, Ppic,
Endod1, Frmd8, Rgcc, Saraf, Polr2b, Xist, Igip, Pdcd4, AI790276, Tapbp

Study: GSE37563
